Experiment: YY2 KD HUMAN GSE14964 CREEDSID GENE 2081 UP
Species: Homo sapiens
Database: ChEA3 benchmark signatures
Content: genes that go up after a single transcription factor is knocked out, knocked down or overexpressed (GEO study)

Genes (131):
NME1, YWHAE, NDUFA1, UBB, CIAO2A, PLOD2, S100A10, S100P, RPL35, COX7A2, RPS21, SNRPG, CD55, ATP5IF1, LDHB, MT-ND4, S100A4, HSPE1, NDUFS5, TSPAN8, S100A6, CFL1, RPS27L, FOLR1, RPS3,
PKM, RPL23, RPL31, EEF1A1P9, CRIP1, NME7, RPLP1, FTH1P5, RPS18, SRP14, ANP32E, MGST3, COX8A, RPS23, RPL41, DBI, GNG11, PTMA, RPL37, COXFA4, LGALS1, LDHA, EEF1A1, SOD1, MYL6,
ATP5MC3, RPS2, TOB1, MT-ATP6, RPL36A, RPL38, B2M, MT-ND2, RPS13, RPS20, CD59, COX7B, RPS27A, SLIRP, PPP1CB, RPS7, PFN1, PRDX1, HSPB1, UQCRQ, OPHN1, COX6C, PTMAP5, MT-ND3, GNG5,
MT-CO2, HSP90AA1, MT-CO1, RPL23A, PSCA, ATP5MK, NDUFAB1, MALAT1, H3P6, BASP1, RPL27, H2AZ1, MIF, RPS17, PPIA, KRT18, TUBA1C, PCLAF, DCAF6, TMA7, TPT1, MRPL33, TXNDC5, BEX3, HEG1,
ANXA2, RPL27A, MIR1244-3, S100A11, RPL24, AKR1B1, RPSA, TMSB4X, RPS24, RPL37A, RPS27, VMP1, COX7C, LXN, RPL6, TMSB10, CD63, ATP5F1E, H19, NDUFB4, KRT8, RPS4X, GAPDH, NDUFB1, ERH,
ACTB, UBC, RPL39, TUBA1B, RPS29, TM4SF1
